Organism: Homo sapiens
Source: Enrichr library LINCS L1000 Chem Pert
Set type: genes differentially expressed after treatment with a drug or compound
Resource: https://clue.io/

Up-regulated or higher (187):
ABCA5, ABCA6, ACAN, ACP1, ACSF2, ACTG1, ADAM11, ADCY2, ADCYAP1, ADD1, ADH5, ADRA2A, AK2, AKR1B1, AMDHD2, ANKRD17, ANP32A, AP2S1, APOE, ARID1A, ASRGL1, ATG9A, ATP11A, ATP1A1, ATXN10,
AURKB, AVP, BAP1, BCR, BEX4, BIRC5, C11orf71, C5, CACNA1D, CALM3, CAMKK2, CAPN10, CASP1, CAV2, CBLL1, CCDC106, CCDC144A, CCL25, CCNA2, CD99, CDADC1, CDC25B, CDC45, CDHR1, CDK12,
CFH, CHRNA9, CMAS, CNKSR1, CNTN1, CNTNAP2, COL1A1, COL8A2, CORIN, CORO1A, COX16, CRCP, CREB3L1, CRLF3, CROCC, CSNK2A1, CSTB, CT62, CTBP2, CXCL10, CXCR3, CYP2R1, DAP, DARS1, DCAF10,
DCHS2, DCTN5, DDX28, DHRS2, DLEU2, DMWD, DNAI2, DNMT3L, DPM2, DPT, DSC2, DTL, EDEM3, EIF2S2, ELOVL6, EMC7, ENTREP3, EOLA1, EPB41L2, EPOR, ERLIN1, ETV2, EZH1, FAAP100, FAM107A,
FAM53C, FBLN1, FERRY3, FOSL2, FOXF1, FOXRED2, FZD3, GABRB3, GNS, GPR107, GREM2, GRIK1, GRK6, GRM5, GSDME, GTF2F1, GYS1, HFE, HHEX, HIGD1B, HIGD2A, HIVEP1, HNF4G, HNRNPAB, HNRNPDL,
HSD17B11, IL21R, INVS, ITGB1, ITPR1, JPT2, JUN, KIF2C, KIF5C, LAP3, LDB3, LOXL1, MAIP1, MAP2K5, MPIG6B, NDUFAF5, NOSIP, NPR2, NR3C1, PAX4, PAX8, PCM1, PDLIM1, PHKB, PKP3,
PLCE1, PLS1, PLXDC1, PLXNA1, PLXNB1, PPARG, PRCP, PRKAG2, PRPH, PTK2B, PUDP, PWP1, RABL6, RAP1GAP, REG1CP, REX1BD, RFX1, RNASEH2A, SGF29, SLC38A7, SMC1A, SNCA, SORBS3, SPACA9, STK10,
SYK, SYNGR3, TCERG1, TKFC, TMPRSS3, TRAPPC3, UBE2C, UBQLN2, VWA7, ZC3H7B, ZWILCH, ZWINT

Down-regulated or lower (192):
PSD4, FLJ11292, FLAD1, CD27, EGFL6, GZMK, GABPB1, RPL39L, C22orf31, GPATCH3, ACTB, CENPA, EVA1B, CCT5, KATNA1, BTBD7, CASP10, HMGCS1, BCLAF1, ARL1, ANKRD12, OXCT1, HLA-DMA, GPRASP3, AKR1C1,
BAZ2A, ASB8, AP4S1, PGM5, DAXX, FOLH1, TMEM231, ANKHD1, ARHGEF40, ADAM3A, CDK16, ANKLE2, GGA1, GNAL, NAV2, BTN3A1, GUCY1A2, BID, NRTN, HIF1AN, KIAA0753, WNT6, NR4A3, AMH, TPD52L2,
CDC14B, PIN1, KCNK7, CD7, AURKA, RETREG2, SACK1E, RETREG1, BAD, CD86, CDHR5, MYBL2, ACSBG1, KIAA0509, GIT2, GABRG2, ARL2BP, HSD17B12, ALAD, DUSP3, NRAS, ARHGAP25, ARNT, ADM, PRKACA,
APAF1, LINC00652, CCNP, DCAKD, DNASE2, IHH, ASAP3, PAFAH1B3, CR2, MYL9, PLEKHH3, P2RY14, UFM1, GTPBP4, ADAM5, GPX7, RRN3, ACOX1, LINC01565, CACNG1, COPZ1, STAT5B, KIF18B, CEACAM3, LYRM1,
HPGDS, CDKN1C, DDX19A, EED, TRIB1, DGKA, DZIP3, ADRB2, ITGB4, TIMM17B, AMD1, NNT, FGFR2, GFI1B, C2CD2, CAPRIN1, ID4, KYAT3, ANK2, ZMYM2, CNOT4, DEGS1, GPR161, BAHD1, CALM3,
CDKL3, ADGRB1, LPCAT4, HUS1, GMIP, NRSN2, FERMT2, CRK, CGA, GLRX3, H2BC8, IDH1, HBS1L, APC2, ANK1, CD84, ACTR5, DBN1, CD164, FKBP1A, CES3, GRN, CALML5, GJB3, CDH18,
CYP2A7P1, APPBP2, SHTN1, ATXN2, API5, COPE, CASP2, GTF2A1, ZC2HC1C, IDH3A, NTRK2, UBE3C, IKBKE, NUP133, FGFR3, C19orf53, ELK4, APMAP, GPRC5B, HSPA13, DMAC2, CAPNS1, LSR, LAMC3, ASB1,
ATP6V1D, FER1L4, MTCL1, EMC9, ASTN1, CD80, TRAPPC6A, BHLHE40, CTNS, GGNBP2, CACNG2, TGFBR2, CCZ1, CRISP3, ADGRE3, CLIC4, BCL7A

Set: CPC020 PC3 24H-BRD-K64517075-10.0
